Organism: Homo sapiens
Source: Harmonizome dataset LINCS L1000 CMAP Signatures of Differentially Expressed Genes for Small Molecules
Set type: small molecule perturbation
Association: gene-small molecule associations by differential expression of gene following small molecule perturbation
Measurement: gene expression by L1000 assay

Increased expression (38):
- 1060P11.3
- ABCG1 (ATP binding cassette subfamily G member 1)
- ALDH3B1 (aldehyde dehydrogenase 3 family member B1)
- ARHGEF10 (Rho guanine nucleotide exchange factor 10)
- ASNS (asparagine synthetase (glutamine-hydrolyzing))
- C2CD2 (C2 calcium dependent domain containing 2)
- CHAC1 (ChaC glutathione specific gamma-glutamylcyclotransferase 1)
- CIT (citron rho-interacting serine/threonine kinase)
- COXFA4L2 (cytochrome c oxidase hypoxia associated subunit FA4L2)
- CPT1A (carnitine palmitoyltransferase 1A)
- CTSL (cathepsin L)
- CYP4B1 (cytochrome P450 family 4 subfamily B member 1)
- DDIT4 (DNA damage inducible transcript 4)
- EIF4EBP1 (eukaryotic translation initiation factor 4E binding protein 1)
- EIF5A (eukaryotic translation initiation factor 5A)
- EZR (ezrin)
- FAM107A (family with sequence similarity 107 member A)
- FAM13A (family with sequence similarity 13 member A)
- HBB (hemoglobin subunit beta)
- IGKV4-1 (immunoglobulin kappa variable 4-1)
- MYBPC1 (myosin binding protein C1)
- NOTCH3 (notch receptor 3)
- OAS1 (2'-5'-oligoadenylate synthetase 1)
- P3H2 (prolyl 3-hydroxylase 2)
- PACSIN2 (protein kinase C and casein kinase substrate in neurons 2)
- PCK2 (phosphoenolpyruvate carboxykinase 2, mitochondrial)
- PHGDH (phosphoglycerate dehydrogenase)
- RELB (RELB proto-oncogene, NF-kB subunit)
- RPS6KA2 (ribosomal protein S6 kinase A2)
- SLC1A4 (solute carrier family 1 member 4)
- SLC26A2 (solute carrier family 26 member 2)
- SLC31A2 (solute carrier family 31 member 2)
- SLC7A11 (solute carrier family 7 member 11)
- SLC7A5 (solute carrier family 7 member 5)
- SORBS3 (sorbin and SH3 domain containing 3)
- SRD5A1 (steroid 5 alpha-reductase 1)
- TSC22D3 (TSC22 domain family member 3)
- WSB2 (WD repeat and SOCS box containing 2)

Decreased expression (32):
- ACAT2 (acetyl-CoA acetyltransferase 2)
- CD74 (CD74 molecule)
- CCND2 (cyclin D2)
- PLAT (plasminogen activator, tissue type)
- CXCL12 (C-X-C motif chemokine ligand 12)
- ARG1 (arginase 1)
- MMP7 (matrix metallopeptidase 7)
- DPYD (dihydropyrimidine dehydrogenase)
- SFRP1 (secreted frizzled related protein 1)
- BID (BH3 interacting domain death agonist)
- HMGCS1 (3-hydroxy-3-methylglutaryl-CoA synthase 1)
- SQLE (squalene epoxidase)
- DBI (diazepam binding inhibitor, acyl-CoA binding protein)
- GLIPR1 (GLI pathogenesis related 1)
- NDP (norrin cystine knot growth factor NDP)
- LTF (lactotransferrin)
- ALB (albumin)
- CYP51A1 (cytochrome P450 family 51 subfamily A member 1)
- CD59 (CD59 molecule (CD59 blood group))
- INSIG1 (insulin induced gene 1)
- PLAAT4 (phospholipase A and acyltransferase 4)
- GOLGA8A (golgin A8 family member A)
- GATM (glycine amidinotransferase)
- CDKN2A (cyclin dependent kinase inhibitor 2A)
- C3 (complement C3)
- EIF4A1 (eukaryotic translation initiation factor 4A1)
- DIO1 (iodothyronine deiodinase 1)
- CFI (complement factor I)
- CD44 (CD44 molecule (IN blood group))
- CDC20 (cell division cycle 20)
- LIPG (lipase G, endothelial type)
- EI24 (EI24 autophagy associated transmembrane protein)

Gene list: BRD-K85606544_neratinib_HT29_24_h_1.11_um
